Set: ARHGDIA
Organism: Homo sapiens
Source: Harmonizome dataset CM4AI KOLF21J CRISPRi Gene Perturbation Atlas
Set type: gene perturbation
Association: gene-gene perturbation associations by differential expression of gene A following perturbation of gene B
Measurement: gene expression by RNA-seq
Rho GDP dissociation inhibitor (GDI) alpha. This gene encodes a protein that plays a key role in the regulation of signaling through Rho GTPases. The encoded protein inhibits the disassociation of Rho family members from GDP (guanine diphosphate), thereby maintaining these factors in an inactive state. Activity of this protein is important in a variety of cellular processes, and expression of this gene may be altered in tumors. Mutations in this gene have been found in individuals with nephrotic syndrome, type 8. Alternate splicing results in multiple transcript variants. [provided by RefSeq, Jul 2014] (NCBI Entrez Gene Database, 396)

Increased expression (246):
RHOJ, IL16, TMEM272, GCM2, UTS2, PIWIL1, SPDYC, ADRB1, SENP3, PTH1R, CCDC9B, GPRASP3, RHAG, SPDEF, GREM1, RLBP1, C1QTNF9, PPP1R3D, MROH2A, CYLC1, VSX1, TAS2R13, NLRP6, TREML2, GNRH2,
S100A5, TMEM132C, LTK, F2, APOBR, SPATA25, MRC1, TWIST1, NR2F2, BTBD16, TREX2, ERAP2, PMCH, FAM9C, ANXA2R, CD22, THEMIS, SAG, RPEL1, FGF5, WNT16, CRYGA, SOAT2, EDDM3A, LILRA6,
KLRC1, FOLR1, LAPTM5, COX4I2, ATP6V0E2, IL5, GPR4, LRIT3, P2RY6, RAET1E, FRMD7, MTNR1B, IRF5, DAO, MAL, NHLRC4, AMY2A, PARP3, GNAT3, OR2J2, ABCB11, NPIPB8, UNC45B, TRIM77, NR2C1,
TAS2R1, GPR85, STARD3, ADTRP, IL1R1, NANOS3, CELF3, CDK5R2, CTRC, OR51B2, CYP2C9, OR52N5, PNMA6F, ODF4, RNF227, PCDHGA4, CATSPERZ, COX7B2, DNTT, CBY2, MSANTD5, RNASE11, PLAAT4, HHATL, CTAGE9,
CYSLTR1, GASK1B, SCML4, MAP3K19, POU1F1, TPSD1, KCNV1, NKX6-1, MAP2K5-DT, LMX1B, C22orf31, DRC7, ZNF831, RIIAD1, PDK4, MOBP, FLRT3, SST, H1-8, SEPTIN12, GSTA1, CLEC20A, CRHBP, GPR62, CFAP97D2,
AQP9, BANF2, TRIM29, CMA1, ALOX15B, SLITRK6, KCNJ15, MLC1, MAPK11, MGAT4D, SNTN, GRAPL, TMEM156, SPI1, DNAAF1, TGM1, OR6F1, HEPACAM, KCNK16, TCF21, NPAS2, CIDEA, SELE, NACA2, A3GALT2,
TLE7, AKR1B15, MORC1, KLHL6, APOF, TIGIT, SMIM22, CCDC42, SLC2A12, AANAT, ACKR3, RASL10A, LOC122526780, COX15, FGF2, TBC1D25, POLR3K, LZTR1, IDH3B, KIAA1958, PTRHD1, PTTG1, NTMT1, C1orf115, PCDH7,
RNF182, CHST8, ETFBKMT, CPXM1, FAT3, FAM50B, PPP1R10, BACH2, CFAP97D1, ASB14, SLC44A1, MYBPHL, POU3F1, ATP6V1F, ING4, PCDHGA2, HCRT, ADCK2, UBE2Z, CEP57L1, CCDC8, H2AC8, CACNB3, HNF4A, SLCO1C1,
CXCL1, TMEM100, DNAJB9, SDR39U1, CDR2, CFAP298, GPC3, AKAP14, OSBPL10, DLG4, EXOC6B, LDLRAD3, CDKN1A, DAZL, GPR179, SLC1A1, ZNF17, ATP2A3, MKLN1, ASPNAT, C10orf143, MRPL52, SLC6A8, RREB1, FERMT2,
KIAA1614, TMA16, POLE, DEPDC1, IL18, ZNF621, COASY, POLR2D, NUP214, ENTPD1, APOBEC3D, TMEM167A, NUP35, SMAD4, EIF2AK2, KCMF1, TWF1, KREMEN1, RNF207, GCH1, NKTR

Decreased expression (96):
ITGA11, CYP3A43, YPEL4, CDH5, RPS14, RALGAPA1, CLIC5, SHOX2, OR2AG1, OLIG2, ST18, ROM1, PRG2, CD38, ASB12, FBLN5, MUC20, MYO1A, AQP7, ACCS, RAPGEF5, GORAB, ZNF43, ARPC3, NXPE1,
HRCT1, WFDC8, P2RY2, OR2A25, SNRK, RFPL2, GPX8, YIPF1, LRRC36, PLAAT5, RAB38, ZNF491, RCC1L, SPIN2A, ATP1A2, LSMEM1, ALDH3B1, PDE1B, SHISA7, CPAP, WDR53, ALDH8A1, CHST3, KIAA0319, RGPD1,
MROH6, CDCA8, CCBE1, HHEX, ZNF562, ZNF10, CWC15, TOGARAM1, C9orf43, SERP2, OVOL2, FGD6, LRRC8A, TMTC1, GJA4, NSMCE4A, FHL2, CSMD3, DYNLT2B, ETV6, ST7, RFNG, UACA, PLAC8L1, CAMK4,
INPP1, PTCD3, MSANTD3, BCAS2, CNTNAP2, TMEM253, SRSF8, SHARPIN, CD164, ZNF484, CCDC24, CWF19L1, RNF180, KIF7, TGOLN2, OBI1, ARHGDIA, SOCS6, TPD52, UNG, AHCTF1
